# HAMP

Organism: Homo sapiens
Source: Harmonizome dataset LINCS L1000 CMAP CRISPR Knockout Consensus Signatures
Set type: gene perturbation
Association: gene-gene associations by differential expression of gene A following perturbation of gene B
Measurement: gene expression by L1000 assay

hepcidin antimicrobial peptide. The product encoded by this gene is involved in the maintenance of iron homeostasis, and it is necessary for the regulation of iron storage in macrophages, and for intestinal iron absorption. The preproprotein is post-translationally cleaved into mature peptides of 20, 22 and 25 amino acids, and these active peptides are rich in cysteines, which form intramolecular bonds that stabilize their beta-sheet structures. These peptides exhibit antimicrobial activity against bacteria and fungi. Mutations in this gene cause hemochromatosis type 2B, also known as juvenile hemochromatosis, a disease caused by severe iron overload that results in cardiomyopathy, cirrhosis, and endocrine failure. [provided by RefSeq, Oct 2014] (NCBI Entrez Gene Database, 57817)

Increased expression (250):
RPS4Y1, DNAJA3, C7, ACP3, CXCL10, WASHC4, OLFM4, LAPTM4B, GSTA1, LGALS2, JCHAIN, CXCL11, AKR1C3, CASP10, ANXA3, CSGALNACT1, DEFB1, CDA, LDOC1, CD48, RXYLT1, GPR171, RRS1, SELL, GZMB,
PPP3CA, ADO, SRC, FCN1, SLC47A1, ADGRG6, CLU, IDO1, FLNA, SLC37A4, GNAO1, SLC3A1, EIF1AY, SGMS1, CDCA4, DCXR, APOBEC3A, LYPD1, VTCN1, GIMAP4, CCL15, PRKCA, CILP, CPVL, HERC5,
NRGN, SH3BGRL, RALB, TARP, GZMA, FXYD2, GULP1, MAMLD1, PITRM1, SEC31A, AKR1B10, VNN1, APOBEC3G, SLAMF7, HYOU1, PKD2, ORC1, DAPK1, SC5D, CTSW, PDZK1IP1, ARG1, LST1, GUCY1A1, TGFB1,
AKR7A3, UCHL1, ACSM3, GPR65, C6, ANXA10, TMX4, CETN2, TNFAIP2, G0S2, CRIP2, GCA, CREB3L2, PMM2, LCN2, BMP4, PFKP, BST2, ENC1, ALOX5, TADA2A, QDPR, CCR5, ZNF512B, CLC,
SEMA3C, CD69, LTA4H, GSTT1, FAM193A, ALDH2, KDM5D, CAPN2, S100A7, SUCO, VPS72, CASP8, COLEC11, PIK3CD, DOCK10, CYP17A1, MRPS2, MARCHF8, HNMT, KLK8, NXN, ITGAM, FGR, TMEM165, GET1,
UBR4, TCF21, ACP6, ILF2, CCL8, USP48, CALML5, SERPINE2, NSG1, NANOG, CXCL9, CRISP3, CXCR3, ABCC1, RPA3, IGF1, DEFA4, SPINT2, CD1D, CTNS, MYH10, CYFIP2, PRKCZ, PAEP, PGD,
SOAT1, GNA11, STAT3, RANBP1, COL5A1, TSPAN6, SULT1C2, KLK3, DPYD, ATP11B, DNAAF5, FAM30A, COMP, RXRA, SST, S100A12, CYTH1, BGN, ITGA8, FGFR3, ITGAE, TMSB15A, NR2F2, LRRC17, TRIM68,
PMEPA1, KLK7, SSR2, GSTM3, IGLL1, GNLY, CCL5, HINT1, DPYSL3, RHOB, SKIC8, PLN, MGRN1, COQ2, IL18, TFEC, ARMC1, AKR7A2, PLXNC1, CSF2RB, IL2RB, NCAPD3, PSMC5, SYNPO, CLEC4A,
CCR2, PON3, DSC1, PLBD1, F5, RNASE1, FSD1, ADSS2, AMIGO2, NQO2, PDZRN4, RPL10, MGAM, NVL, MNDA, DPAGT1, NMU, CEP170B, BPI, FASN, ARNT2, NADK, PTGER2, WFDC1, GPI,
SLC6A8, ECI2, BPHL, ECHDC3, LACTB2, ACACA, NOL11, CCNB2, CEL, PSMF1, APOL2, RGS12, ACO1, CST7, AZU1, NOTCH2, TCEAL1, CLCA2, STX6, CTSG, ATP8A1, IL18RAP, FOLH1B, MPO, CHST15

Decreased expression (249):
CRYAB, ASS1, SPRED2, TFF1, CXCL8, CA12, SCGB2A2, HSPA1A, KRT19, MYBPC1, HSPB1, FCGBP, TFF3, CXCL5, MT1X, EMP1, SDC2, RND3, FABP5, PROM1, RCAN1, TNFAIP3, POSTN, MFAP5, TNNC1,
C3, MT1M, METRN, HEY1, LMO2, SPRY2, GRIA2, IGFBP2, GAP43, MXRA5, IL6, ATF3, HMOX1, XIC, ZIC1, CSRP2, SERPINF1, TTN, CRK, CA2, HSPA2, AREG, RETREG1, IRS2, CARMIL1,
INSR, IL17RB, ABAT, MT1F, RGS13, LCP1, CXCL3, FAR2, CNR1, PTGS2, TNC, PLIN2, C1S, TMT1A, CHI3L2, CCNA2, BMP2, CXCL1, NRCAM, PLA2G4C, CDC20, SYNM, RGCC, MAB21L1, GLUL,
GPM6B, NUPR1, ACTA1, SATB2, CRABP1, TIMP3, DST, STC2, AGT, F3, APOLD1, TUBB2B, GRAMD2B, MAFF, NRN1, PLCB1, KLHL41, CCL20, OPHN1, OLFML2A, TNNT1, NDRG2, TSPAN4, SWAP70, GFAP,
CCN2, DTNA, TPM4, TUBB6, CHGB, RAMP1, MYO1B, RTN2, KLHL24, ARHGEF6, PODXL, SCD5, NEBL, MAB21L2, COBL, TFRC, ASAP2, SLC39A8, HTATIP2, CXCL2, SYNE3, FBXO11, TPBG, CLDN7, WEE1,
MT1G, FGF1, STAG3, EMP2, PAX5, SLN, PLCE1, ISG20, COTL1, ZMAT3, PLXDC1, ZNF91, ATP1A2, FTH1, PEG10, SYT17, ELOVL2, MKNK2, KRT15, KLF4, FABP7, WDTC1, TNNC2, RFTN1, NTRK2,
ZBTB10, PCDH17, SERPING1, SOD2, FOXD1, MT1E, SAMD4A, RET, THBS4, CLCA4, SLC2A10, SGK1, TPPP3, VEGFA, MLF1, MMP9, BID, KCNJ2, INHBA, AK1, CEMIP, HSPB8, FAM107A, TBC1D1, PDHX,
PTN, SLC1A3, MT1H, SLC38A1, LPP, ITPKB, PLIN3, FXR1, BEX1, ELF5, VEGFD, GPNMB, EGR1, RASGRP3, CEACAM5, BTG2, MYL2, IGF1R, KRT23, ID3, ROCK2, PMP2, SERPINA3, PADI2, UBXN7,
PCSK1, TPM3, AKIRIN1, PIP, FST, ROBO1, TEX10, ISLR, RAB9A, TCIM, MT1HL1, ANGPT2, MARCHF3, GALNT12, ATP1B3, CST1, PDLIM3, INSM1, ACKR3, SCGB1D2, KCNJ16, MEOX2, MID1, GMDS, STMN2,
PLAUR, BCL6, SEMA5A, GDPD5, PITX3, PAN2, COQ8A, COX7A1, LBH, ZNF83, ARPC1B, TSC22D1, ACTN2, CERS6, AKAP12, MYOZ2, RELB, ADCY9, DSP, HSD11B2, MYL1, RGS16, MB, CSRP3

Link: https://ncbi.nlm.nih.gov/gene/57817
